# CPC006 SNGM 6H-manumycin a-10.0

Organism: Homo sapiens
Source: Enrichr library LINCS L1000 Chem Pert
Set type: genes differentially expressed after treatment with a drug or compound
Resource: https://clue.io/

Up-regulated or higher (102):
ADCY9, AKAP13, ALG12, ANAPC5, APAF1, ARID4B, ASB4, ATP2A3, BAZ2A, C11orf71, CACNB2, CALU, CCND2, CCP110, CD44, CLPTM1, CMAS, CMPK1, CNOT7, COPS7B, COPS8, CPNE3, CTAGE1, CTTN, DICER1,
DIMT1, DNMT1, DSN1, DTNA, DVL1, DYRK3, EI24, EIF4ENIF1, EPS15, EPS8, FAM234B, FERMT2, FRZB, GABBR2, GOLGB1, HACL2, HAVCR1, HMGA2, HSP90B1, HSPG2, HSPH1, HUNK, IFNGR1, IGF1R, IL16,
IL27RA, INSL3, INTS9, ITGB1BP1, KAT8, KCNJ5, LAMP2, LETM1, LMX1B, LOX, MAP2K2, MEIS3P1, MELK, MLEC, MSX1, MT1G, MTMR7, NBR1, NCR1, NCR3, NOX4, NPBWR2, NPTN, NPTX1, NR0B1,
NR0B2, NR3C1, NR3C2, OTOF, PATJ, PHGDH, PMP22, PMS2P5, PNLIPRP2, POLR2I, PPP2R5B, PTK2B, PTMA, PTN, PTPN21, RGS9, SFI1, SFRP1, SLC30A3, STAMBP, SULT1E1, SYK, TGFB2, VEGFB, WASHC3,
ZNF512B, ZNF586

Down-regulated or lower (107):
- CACYBP (calcyclin binding protein)
- SPPL2B (signal peptide peptidase like 2B)
- SRC (SRC proto-oncogene, non-receptor tyrosine kinase)
- GABRA4 (gamma-aminobutyric acid type A receptor subunit alpha4)
- BRCA2 (BRCA2 DNA repair associated)
- EHMT1 (euchromatic histone lysine methyltransferase 1)
- CREB1 (cAMP responsive element binding protein 1)
- APOC4 (apolipoprotein C4)
- CELF2 (CUGBP Elav-like family member 2)
- DDB2 (damage specific DNA binding protein 2)
- SIKE1 (suppressor of IKBKE 1)
- ZNF821 (zinc finger protein 821)
- ADH5 (alcohol dehydrogenase 5 (class III), chi polypeptide)
- EPHX2 (epoxide hydrolase 2)
- ASGR2 (asialoglycoprotein receptor 2)
- SGCB (sarcoglycan beta)
- F11R (F11 receptor)
- CEP83 (centrosomal protein 83)
- TRAM2 (translocation associated membrane protein 2)
- CLDN7 (claudin 7)
- APOOL (apolipoprotein O like)
- SLC38A6 (solute carrier family 38 member 6)
- NALF2 (NALCN channel auxiliary factor 2)
- TP53BP1 (tumor protein p53 binding protein 1)
- LHCGR (luteinizing hormone/choriogonadotropin receptor)
- DCP1A (decapping mRNA 1A)
- CD55 (CD55 molecule (Cromer blood group))
- SLC29A1 (solute carrier family 29 member 1 (Augustine blood group))
- CBLB (Cbl proto-oncogene B)
- CARMIL1 (capping protein regulator and myosin 1 linker 1)
- DNAJC4 (DnaJ heat shock protein family (Hsp40) member C4)
- PLSCR2 (phospholipid scramblase 2)
- AP3S2 (adaptor related protein complex 3 subunit sigma 2)
- HRH4 (histamine receptor H4)
- ATN1 (atrophin 1)
- SMNDC1 (survival motor neuron domain containing 1)
- EVA1B (eva-1 homolog B)
- AQP1 (aquaporin 1 (Colton blood group))
- BAIAP3 (BAI1 associated protein 3)
- CACNG4 (calcium voltage-gated channel auxiliary subunit gamma 4)
- APOE (apolipoprotein E)
- BCAT2 (branched chain amino acid transaminase 2)
- RFX5 (regulatory factor X5)
- PSMC6 (proteasome 26S subunit, ATPase 6)
- SLC38A7 (solute carrier family 38 member 7)
- EPRS1 (glutamyl-prolyl-tRNA synthetase 1)
- FKBP4 (FKBP prolyl isomerase 4)
- SLC22A1 (solute carrier family 22 member 1)
- NTRK2 (neurotrophic receptor tyrosine kinase 2)
- COL8A1 (collagen type VIII alpha 1 chain)
- PLXNA1 (plexin A1)
- ZNF91 (zinc finger protein 91)
- HHEX (hematopoietically expressed homeobox)
- PVRIG (PVR related immunoglobulin domain containing)
- GPX1 (glutathione peroxidase 1)
- ADCY2 (adenylate cyclase 2)
- GNL3L (G protein nucleolar 3 like)
- DNASE1L2 (deoxyribonuclease 1 like 2)
- CCDC33 (coiled-coil domain containing 33)
- NUBP2 (NUBP iron-sulfur cluster assembly factor 2, cytosolic)
- ATF6 (activating transcription factor 6)
- CEP72 (centrosomal protein 72)
- IQGAP1 (IQ motif containing GTPase activating protein 1)
- CCL5 (C-C motif chemokine ligand 5)
- PLEKHM1 (pleckstrin homology and RUN domain containing M1)
- SSTR3 (somatostatin receptor 3)
- F10 (coagulation factor X)
- DICER1 (dicer 1, ribonuclease III)
- GSTZ1 (glutathione S-transferase zeta 1)
- ZNF83 (zinc finger protein 83)
- LINC00574 (long independently transcribed non-coding RNA 574)
- GOLPH3 (golgi phosphoprotein 3)
- ACOX1 (acyl-CoA oxidase 1)
- SPP1 (secreted phosphoprotein 1)
- ARIH1 (ariadne RBR E3 ubiquitin protein ligase 1)
- BNC2 (basonuclin zinc finger protein 2)
- CCND1 (cyclin D1)
- DCPS (decapping enzyme, scavenger)
- KDSR (3-ketodihydrosphingosine reductase)
- GTSE1 (G2 and S-phase expressed 1)
- PRB1 (proline rich protein BstNI subfamily 1)
- SH3BP5 (SH3 domain binding protein 5)
- SRGN (serglycin)
- CCN2 (cellular communication network factor 2)
- DHRS2 (dehydrogenase/reductase 2)
- SPAG7 (sperm associated antigen 7)
- ARID5B (AT-rich interaction domain 5B)
- CBX8 (chromobox 8)
- BEX4 (brain expressed X-linked 4)
- SIRT5 (sirtuin 5)
- HDAC6 (histone deacetylase 6)
- AP4E1 (adaptor related protein complex 4 subunit epsilon 1)
- PUM2 (pumilio RNA binding family member 2)
- DPYD (dihydropyrimidine dehydrogenase)
- HLA-DMA (major histocompatibility complex, class II, DM alpha)
- CA4 (carbonic anhydrase 4)
- ATXN7L1 (ataxin 7 like 1)
- CPNE6 (copine 6)
- SPINK2 (serine peptidase inhibitor Kazal type 2)
- AKT3 (AKT serine/threonine kinase 3)
- CCDC40 (coiled-coil domain 40 molecular ruler complex subunit)
- RPL31 (ribosomal protein L31)
- PMAIP1 (phorbol-12-myristate-13-acetate-induced protein 1)
- RAB21 (RAB21, member RAS oncogene family)
- ZNF862 (zinc finger protein 862)
- ATP6V1D (ATPase H+ transporting V1 subunit D)
- PODXL (podocalyxin like)
